Gene list: CRCGN013_HEPG2_24H:M10
Species: Homo sapiens
Database: Harmonizome dataset Carcinogenome Chemical Perturbation Carcinogenicity Signatures
Description: dipropylene glycol 5.05 um perturbation at 24 h in HEPG2 (Carcinogenome)
Set type: small molecule perturbation
Association: gene-small molecule perturbation associations by differential expression of gene following small molecule perturbation
Measurement: gene expression by L1000 assay

Increased expression (32):
- RRS1 (regulator of ribosome synthesis 1)
- CLPX (caseinolytic mitochondrial matrix peptidase chaperone subunit X)
- ADGRE5 (adhesion G protein-coupled receptor E5)
- ABCC5 (ATP binding cassette subfamily C member 5)
- CHMP6 (charged multivesicular body protein 6)
- CYCS (cytochrome c, somatic)
- UBQLN2 (ubiquilin 2)
- CEP57 (centrosomal protein 57)
- DDX42 (DEAD-box helicase 42)
- MOK (MOK protein kinase)
- MAMLD1 (mastermind like domain containing 1)
- RRAGA (Ras related GTP binding A)
- P4HTM (prolyl 4-hydroxylase, transmembrane)
- PACSIN3 (protein kinase C and casein kinase substrate in neurons 3)
- ZFP36 (ZFP36 zinc finger CCCH-type)
- NOTCH1 (notch receptor 1)
- INTS3 (integrator complex subunit 3)
- CEBPZ (CCAAT enhancer binding protein zeta)
- GPATCH8 (G-patch domain containing 8)
- TIMP2 (TIMP metallopeptidase inhibitor 2)
- CCNA1 (cyclin A1)
- CEBPD (CCAAT enhancer binding protein delta)
- ANO1 (anoctamin 1)
- HYOU1 (hypoxia up-regulated 1)
- AGL (amylo-alpha-1,6-glucosidase and 4-alpha-glucanotransferase)
- GNA15 (G protein subunit alpha 15)
- EPN2 (epsin 2)
- CLDN1 (claudin 1)
- FSCN1 (fascin actin-bundling protein 1)
- RNF113A (ring finger protein 113A)
- ASXL2 (ASXL transcriptional regulator 2)
- CDH15 (cadherin 15)

Decreased expression (39):
- PCNA (proliferating cell nuclear antigen)
- CASP7 (caspase 7)
- GNAS (GNAS complex locus)
- VAT1 (vesicle amine transport 1)
- MAPK13 (mitogen-activated protein kinase 13)
- RPS5 (ribosomal protein S5)
- COG2 (component of oligomeric golgi complex 2)
- PPP2R3C (protein phosphatase 2 regulatory subunit B''gamma)
- HERPUD1 (homocysteine inducible ER protein with ubiquitin like domain 1)
- ZMIZ1 (zinc finger MIZ-type containing 1)
- EGF (epidermal growth factor)
- TSEN2 (tRNA splicing endonuclease subunit 2)
- LDHD (lactate dehydrogenase D)
- ANKRD10 (ankyrin repeat domain 10)
- ISOC1 (isochorismatase domain containing 1)
- TCTN1 (tectonic family member 1)
- PCCB (propionyl-CoA carboxylase subunit beta)
- AKAP8 (A-kinase anchoring protein 8)
- CAB39 (calcium binding protein 39)
- FIS1 (fission, mitochondrial 1)
- SCAND1 (SCAN domain containing 1)
- PDZD2 (PDZ domain containing 2)
- C2CD5 (C2 calcium dependent domain containing 5)
- TRIB3 (tribbles pseudokinase 3)
- GDF15 (growth differentiation factor 15)
- LSM5 (LSM5 homolog, U6 small nuclear RNA and mRNA degradation associated)
- TXNDC9 (thioredoxin domain containing 9)
- IARS2 (isoleucyl-tRNA synthetase 2, mitochondrial)
- MCM6 (minichromosome maintenance complex component 6)
- GALNT11 (polypeptide N-acetylgalactosaminyltransferase 11)
- GLOD4 (glyoxalase domain containing 4)
- PRELID3A (PRELI domain containing 3A)
- DCAF17 (DDB1 and CUL4 associated factor 17)
- PCID2 (PCI domain containing 2)
- NRIP1 (nuclear receptor interacting protein 1)
- DDX43 (DEAD-box helicase 43)
- CCNB1 (cyclin B1)
- SNRPB2 (small nuclear ribonucleoprotein polypeptide B2)
- PPP1CA (protein phosphatase 1 catalytic subunit alpha)
